# PA-75-VL17_10uM (part 1 of 2)

Organism: Homo sapiens
Source: Harmonizome dataset NIBR DRUG-seq U2OS MoA Box Gene Expression Profiles
Set type: drug perturbation
Association: gene-drug perturbation associations by differential expression of gene following drug perturbation
Measurement: gene expression by RNA-seq

Dose=10uM (Novartis)

Increased expression (49):
CXCL8, RPP38, NFKBIA, ERH, PPP3CA, ZNF10, CDKN3, BOLA3, ID4, FRAT1, ZBTB20, TRMT11, RBM7, CHUK, POMP, MCFD2, BDNF, E2F5, HSPE1, NDUFA12, NDUFC1, PCLO, ITM2B, AADAT, FAM221A,
MYCBP, FOS, LIN28B, SNRPG, PCNA, KIDINS220, B2M, PSMA2, ZNF200, TARDBP, CHIC1, CDK2AP1, CLK4, WASHC3, ZNF547, MPP3, ZNF487, ZFP36, DUSP12, CCSER2, GADD45A, PRKD1, NDN, GAST

Decreased expression (3891):
NDUFS7, TIMM50, STIP1, CALB2, FIBP, GIPC1, TCF25, DCTPP1, HSD17B10, TARBP2, CSNK1D, FAM168B, PRMT2, CREB3L4, OTUB1, DDX49, HMOX2, DAG1, NAA10, IGFBP6, PIH1D1, TMEM160, VEGFB, RHOF, HRAS,
CCDC124, MAP4, BCKDK, SCAND1, COMMD5, APMAP, SNRNP25, TMED1, TUFM, TRIOBP, GPX4, CDCA5, ATP5F1D, IRF3, NONO, PEF1, DDB2, NENF, RBM10, DEF8, RNF5, NOC4L, FDXR, NUTF2, CCDC167,
GPNMB, MICA, AURKB, APEX1, CCM2, HAGHL, TK1, ARPC1A, YDJC, NTPCR, MRPL54, SDR39U1, ZNF511, SDF4, DPF2, TSTD1, CD99, CAMK1, GSTK1, HEXA, GRK6, DHCR7, TMEM132A, TEX261, RPS15A,
SMARCB1, RPS9, NDUFS8, COX6B1, ECHS1, SF3B4, TXN2, AK5, BCAT2, CTSL, ZFPL1, VPS51, VAT1, AXL, RPS5, EDF1, FUOM, HIRIP3, SF3B2, RNASEH2A, TUBG1, JMJD8, RFNG, CD320, APEH,
MRPL12, IDH2, EZR, RPL18, NAXE, TGFB1I1, SLC75A1, NAT9, CDC37, RHBDD2, OGFR, NDUFV1, NAP1L4, TNIP2, AGPAT2, DMAP1, MICOS13, TMEM101, RRAS, CTXN1, PRKCSH, RNASEH2C, ARFRP1, MAGED2, MIEN1,
FKBP2, MVB12A, CHRAC1, TMUB2, CCNB2, BLOC1S1, BCS1L, FAHD2B, MAST4, ATAD3A, EHBP1L1, ANTKMT, NDUFB7, RIC8A, APRT, CD2BP2, KLHDC3, DDX56, SEC13, DNPEP, VKORC1, MAGED4B, SCRN2, RBCK1, PCSK1N,
WDR54, MRPL41, SDHAF2, E4F1, RPS15, AP2A1, ZNF580, PITPNM1, EDARADD, MAGEA3, TNIP1, UBL4A, LRRC14, ANXA11, SMARCA4, YKT6, FKBP4, SRRD, BABAM2, UNC45A, NOC2L, RANGRF, PRPF19, MAN1B1, PLOD1,
MSRB1, CHCHD6, COPZ1, DCXR, NSUN5, MED16, POLR2E, EEF1A2, SLC39A3, LAMTOR2, PDLIM7, CST3, GNB2, ANXA2, EMC4, MED25, OVCA2, LYPLA2, INTS1, UQCRC1, COX5B, GTPBP6, THAP7, BUD23, RPS11,
SPSB2, TP53I11, TFIP11, PTCD1, TCEA2, IDH3G, SELENOM, SHMT2, TSSC4, CNN2, PRDX5, SF3A3, SUPT4H1, TACO1, INTS4, CSRP1, SHC1, VPS16, UBA52, ENO1, ARL2, CINP, DENND5A, MGAT4B, RPS16,
ADSL, PUSL1, SPATA33, ACTR1B, FASTKD4, RUVBL2, BLVRB, MRPL23, ANAPC16, DDB1, PCBP2, XPO6, NANS, TOMM22, JPT1, DDX3X, LOXL4, CENPM, TP53I3, SAP30BP, HDAC5, DRG2, TACC3, BCAP31, PLPP2,
TEAD4, DHX38, KATNB1, PINK1, CSDC2, EDC4, TRPC4AP, NRDC, FASN, NELFB, MCM6, MRPL40, MAPKAPK3, SRP72, SWI5, LRRC8A, DNAJB2, BAG6, MZT2B, TAX1BP3, PLCD3, UBAP2L, DNAJC11, ARMC6, HLA-E,
USF2, RPS19, HMCES, SF3B5, LAMTOR4, RPL8, TWF2, RPL39, ILF3, NME6, APLP1, RPLP1, TXNL4B, GTF3C5, SPG7, AP1B1, CNFN, FLAD1, PHLDA2, MOB2, RAD23A, GAS2L1, NUDC, CDCA3, HADHA,
COPS9, LGALS1, METTL26, PKM, ASB1, MTHFD1, LRPAP1, CTDSPL, SNRPA, OXLD1, UBB, CYTH3, PCIF1, NTMT1, NCAPH2, CSK, DHPS, POC1A, GRHPR, POLR2D, RUNX1, WDR1, GAMT, COX8A, SERTAD1,
PDXK, RPL13A, OAZ1, WASF2, SLC33A2, EIF3F, SAMM50, MRM2, PTPN18, PTRHD1, SNRPN, SSR4, CANX, COLGALT1, TTC1, TSC22D4, NBDY, GLIPR2, A1BG, MIMS2, SNRNP200, PEX14, GRWD1, RPL28, FLNB,
KXD1, OTUD5, HSPBP1, GMPPB, PPIE, HSPA5, RPL36, ANKRD54, RNPEP, MRPS25, PPP1R13L, ZDHHC3, MPG, CPSF1, CHMP1A, RAPGEF1, YIF1A, RALY, AP1M2, SF3B3, TRIM47, VGF, RPS18, DDAH2, CCDC24,
ECI1, SYNPO, CNPY3, APLP2, UBTD1, WDR46, POLDIP2, EEF2, SUN3, MKS1, IFT43, FDX2, FAH, CENPX, FLII, EIF3C, METRN, ICMT, NXF1, TRPM2, CCDC102A, RPLP2, UBC, DMKN, TAGLN2,
AP2S1, C1orf53, GNPDA1, FBXW5, CTSB, CCND1, GNG5, LRWD1, LONP1, TSPO, AAR2, RNF126, ITGA5, COPE, LMNA, LYRM4, NACA2, ZDHHC24, GSTP1, NDUFAF3, MZT2A, EGFL7, SIRT2, ACADVL, RNF40,
PRRC2B, CNPY4, OLFML3, ENDOV, DYRK4, MAGED1, ETFB, SDSL, MCAM, SDHAF1, COG4, TUBB2B, NR2F6, KRT17, PSMA4, TAC4, TEX264, BRAT1, EIF6, PHLDB1, NDUFB9, MRPS21, CHLSN, TRAPPC2L, STX5,
RPL37A, PIMREG, TRIM28, NDUFA10, SLC25A26, RPS28, SLC7A5, MAGEA1, CNN1, MKNK2, NPM3, SNRPC, TMEM54, CDK2AP2, NUDT1, WDR6, INF2, JPH3, ANAPC11, APOLD1, PHGDH, PRCC, BAIAP2, HAPLN3, NAA38,
NDUFAF8, DDX54, METRNL, RPS3, NDUFA3, CPA4, NUCKS1, SLC38A10, SLC25A39, RPS6KB2, ARFGAP2, TMEM256, TSEN34, PLEKHJ1, NINJ1, RPS6KA1, USP39, CD81, PKMYT1, TAF10, KDELR1, C12orf57, MTMR14, NME3, IFITM3,
PGLS, ACIN1, CXCL14, SGTA, SEPHS1, EIF3D, ZNFX1, IPO4, FKBP9, CCDC3, EXOSC4, CUX1, ENTPD6, EIF2S3, CLU, SYTL3, GPR137, SYNJ2, EIF4E2, CERCAM, C22orf39, CDC25B, P3H3, ERG28, PFDN1,
UQCRH, NDRG3, PDZD2, HAUS7, TIMM44, ADD1, RACK1, DCAF7, SH3BP4, GPANK1, ING5, DOK1, PSMC3, UBAP1, CTPS1, TIMM8B, MRTO4, AKR1B1, PARP2, GPX1, RAB31, TSPAN31, MICAL2, CDK16, NHP2,
IRF2BPL, MYL6B, PES1, PRPF31, TECR, PPP1CA, S100A6, ARFGAP1, GRN, RBFOX2, RPL18A, ST13, GSN, PXDN, ATG4B, EMILIN2, UPP1, CBX6, LRRC41, DNTTIP1, RNF24, CRABP2, CDK10, ATP6V1E1, CYBC1,
ESYT1, SIRT7, IST1, TMED4, B3GAT3, MTCH1, PPP6R2, SHARPIN, SPATC1L, TMEM106C, GALK1, MUSK, ZWINT, JTB, GMPPA, HTRA2, OSGEP, ZDHHC8, MECR, PAF1, NECTIN2, EDEM2, CBX1, RASSF7, OST4,
C19orf33, NAGA, B4GALT1, NFYC, ELP6, ANKRD39, PPP4C, ATP6AP1, URGCP-MRPS24, CLPP, BYSL, DHX9, CRYAB, NIN, ADRM1, SPAG5, GSTM4, NPDC1, IP6K1, TSPAN5, HDGFL2, SDC4, CTDSP1, CHURC1-FNTB, EMP3,
RNF103-CHMP3, CSNK1E, MAP4K4, POLR1B, GAR1, FAU, BSG, MYH9, IFI27L1, SOAT2, NOSIP, APH1A, AKR1A1, C1D, DUS3L, S100A9, NEDD8, NADSYN1, ZNF787, CTBP1, AKT1, SLC25A10, PSMB6, RITA1, CRIP2,
LSM1, CLK3, UFD1, NELFE, TMEM98, NDUFB11, NUCB1, MRPS2, BIN1, C1orf122, BAK1, SH3BGRL3, PTGES2, PHPT1, CUEDC2, ZDHHC12, CAPN2, SPANXB1, RIPOR1, IFITM2, TACR1, SNAP29, DMAC2, RPP25L, FLYWCH2,
UNC13D, ACAP1, FDPS, ARF3, KHSRP, TEDC1, C1QL1, PSMF1, STAU1, PEMT, NSD2, ARIH2, NDUFV3, DUS2, TIPE1, ANXA7, MED24, ATN1, NUPR1, ACYP2, CISD3, CYB561A3, FES, FARSA, WFS1,
PHKG2, SCYL1, TRABD, EXOSC6, SAFB2, ATRAID, P3H4, PRNP, GPKOW, TSPAN4, TANK, THOP1, PLCD1, RBMX, DTYMK, PIGU, FAM89B, RAB35, AGO2, OGDH, RPUSD3, DPP7, UQCC1, HIF1AN, PEA15,
PSMC4, HSPB1, DCTN1, ASL, PRR11, SMIM29, SND1, NES, NTHL1, SLPI, PARD6G, VPS25, PHF5A, CYREN, SDC1, SLC39A1, SPATS2L, EZHIP, ABHD16A, SEM1, CTSD, S100A11, SPG21, NSA2, SPECC1L,
DCAF11, SACK1H, EXT2, DBN1, CCNF, UBXN1, PLCXD1, IMPDH2, FHOD1, ZCCHC24, PI4K2A, AP2M1, PLEKHB2, TXNDC5, NIT1, GIT1, UBXN6, CCDC22, ALKBH5, MEA1, RPL15, MXRA8, ATP6V0D1, RNASEH1, TCOF1,
GRINA, TESK1, KIF18B, ACOT7, PPP5C, PAFAH1B3, RTL8A, NDUFA13, CCDC107, RING1, CYFIP2, KEAP1, COL1A1, ACO1, QPRT, EXOSC2, CIB1, CAPRIN1, HGS, HEXIM1, TPRA1, IER5, SPCS3, UBE2L3, ANKRD52,
RRP1B, PRMT1, ARHGEF40, ERBB2, DAD1, PRDX2, MED15, SLC25A1, PGRMC2, TKT, CRTAP, TOP3B, DLGAP5, TSR3, TOP2A, TP53I13, CCNI, DGAT1, KPNA6, NDUFA2, KCNMA1, AKIP1, PTTG1, MISP, OAZ2,
SAMD11, HADHB, ABHD4, DCTN2, COASY, TPX2, NUMA1, MYPOP, NUDT5, PPOX, CCNL2, MVK, AIFM2, COA1, MUL1, SEC14L1, TMEM97, YWHAQ, AP1S1, TSPAN17, FSTL1, CCND2, GOT2, LOC112694756, HGH1,
COMMD6, VPS4A, ARL8A, CYTH2, PPP6R1, KLF16, ORAI1, ATP6V0C, RPL32, TINAGL1, SURF1, USB1, MXD4, VPS29, RTL8C, FLOT1, MRPL52, SIGMAR1, IL32, SCRN1, FZR1, CFH, DDX41, FSTL3, KRT81,
C1orf198, CHD4, LAMA5, HACL2, PPIF, ZNF544, ASXL1, CDK11A, LTAP1, RPL4, NDUFA11, BRD3OS, BCL7C, FADS2, MIA3, LARP6, MAF1, PRKRIP1, ATP5ME, ATAD3B, ACTR1A, APOBEC3B, TMEM109, MBOAT7, SMARCD2,
SEC61A1, PROSER2, RPS14, LAGE3, TRUB2, DNMT1, SHKBP1, SDC3, TBCB, FBXL15, TMEM214, PNMA6A, KIFC3, RPS10, SAP130, ZNF655, PXMP2, PPP1R11, CCS, NUBP2, KCTD15, GET3, HNRNPA1, TPM2, ERGIC1,
PITX1, GEMIN6, TREX1, EIF3G, UQCR11, FUCA2, POLR2L, MRPL43, EHD2, CDC20, GALNT2, MRPL30, PRKCA, LINC02762, RBP1, TMEM179B, PDCD11, NPRL3, MAPK3, NPPC, RCC1, GNL3L, SYTL1, ATOX1, DCPS,
BOK, PRMT2IP, POLD1, CHMP7, DIAPH1, RPS26, MVP, PSMD13, ECI2, MRPL13, SLC5A6, MSI2, SLC25A11, FAHD2A, FIBCD1, PSMD8, CUEDC1, ZDHHC4, FTSJ3, RBM42, SCAMP2, DUS1L, TPGS1, ARC, ADA,
PHC2, ERAL1, SDF2L1, ANKS3, PSME1, ACSF3, NDUFA8, HSD17B4, AKAP8L, MGME1, SH3GLB1, POLDIP3, DDX39B, ORMDL3, DLGAP4, COMMD9, CTU1, TSR2, ERCC1, EMP2, CNPY2, PTOV1, THAP11, DLGAP3, NAPSA,
REXO2, ROMO1, ISG15, SLC48A1, CALD1, PKN1, TMEM141, NIPSNAP1, TMEM255B, KNSTRN, TMEM134, RAB32, NUP62, MRPL49, TFRC, COL16A1, RFC2, PVR, ITGB5, SHISA4, NUDT14, COMMD7, GPC1, ALDH16A1, INTS11,
HDLBP, SPATA20, MRPS5, PPP2R2D, TMEM259, UCP2, MALSU1, CAPZA1, YBX3, COL6A2, SSU72, RPL27A, SLC6A8, MED19, NUDT16L1, EIF2B1, ALAS1, SLC12A5, CHMP6, CSTF1, KRI1, GSTO1, ABHD12, NUP188, MUC12,
HNRNPD, VPS35, RNF138, TFE3, STARD10, TIMM22, GPN2, TUBB4B, WRAP73, SUMF2, EIF2B5, MYO9B, FBXO7, HNRNPUL1, STK40, NACC2, DOK7, ECSIT, MLF2, GNB5, ACOD1, UQCR10, CORO1B, RAB24, NRBP1,
TMEM222, DERL2, NUDT21, MMP14, RBM19, SNX11, EFEMP2, LIMS1, APBA3, BAD, UQCRC2, WIPF1, KCNN4, MRPL53, SLC66A2, PSMD9, EIF4B, SLC29A4, MPDU1, CMTM3, AATF, LMNB2, RECQL4, ALKBH6, VGLL4,
KCTD17, SS18L2, MYDGF, CAP1, BIRC2, JOSD2, POLR2I, LSM10, DDX19A, GPS1, NUP98, MAP3K20, KLHDC4, CCDC142, SKA1, GPS2, POMZP3, CDK5RAP3, EIF2S1, CCDC137, CCDC85C, THEM6, COX7A2, LEMD2, EMC9,
RAB3GAP1, XRCC5, ELOVL1, LASP1, PTRH2, GABARAP, PIAS3, MAPK1IP1L, IPO13, EIF2B2, TULP3, CDK5RAP1, POLR3D, TRMU, DHX40, SPSB3, BOP1, SORT1, PRKCZ, FADD, BAZ1B, TNNT1, PHF1, CYB561, EMC10,
PDK2, DAZAP2, EVL, RSL1D1, MECP2, POLR3K, FASTK, PFN1, TBC1D25, ARMC7, LAMB3, LRRFIP1, NCAPG, PI4KA, PPY, STMP1, PLA2G15, CIB2, KTN1, MDH1, DYNLL1, NPC2, UCK2, FAM219B, HYOU1,
DDX23, FOXRED2, ZNHIT2, CKAP5, ARID5A, BRMS1L, EIF2AK1, EIF3I, C6orf89, KLC1, TMEM223, KLHL25, PCBP4, DHRS11, DDX1, SLC39A13, RPP21, FANCG, ATF6, PTK7, VAMP5, RNF10, MCAT, ECH1, TIMP2,
SSC4D, PIP4K2C, ZSCAN2, NFKB2, MOV10, NME1-NME2, RAB34, MRPS34, DUSP3, SLC26A6, CALR, GATC, RABAC1, NELFCD, C19orf81, DDRGK1, DCBLD2, LMAN2, RCC1L, RPL7L1, TMBIM1, SUPT5H, CD9, LRIG1, LAMP1,
GNAS, DDTL, TMEM53, TRIM58, NOL9, LSM7, GRB2, DNAJC1, MEIS3, ACTR3, BAIAP2L1, VPS28, MYL9, SLC2A1, HDAC1, EPS8L2, MRPL15, VPS72, GATAD2A, MRPS11, ST3GAL2, RAB5C, MGMT, MAGEA11, SH3GL1,
RFXANK, FPGS, ZCRB1, KIAA2013, SNAPIN, UBL7, TCF7L1, GSK3B, INPPL1, GAS6, ABLIM1, FIP1L1, RPS4X, AK1, COX6A1, SNX12, ISG20L2, POLR1D, DDA1, SELENOO, C11orf24, FLNA, IL10RB, RPS27, QTGAL,
KRTCAP2, TIMP1, ZNF771, PNKP, PCED1A, NAGLU, RNF167, PRPF40B, WIPI2, CNDP2, F12, SMCO4, MFAP5, PCSK7, TAF6, APBB1, PGK1, SPNS1, SGCB, EMC1, COPZ2, TAGLN, CABIN1, CPNE1, MEAK7,
HDAC11, SERPINH1, BRI3BP, WASHC5, HMGA1, PFKL, ZFAND3, MYBL2, IMPA2, CD276, NECAB3, DTX2, ESS2, FCGRT, ARHGEF1, SS18, CDCA2, RTCB, MTFR1L, KLHL36, SNAPC2, MRPL24, RPRD2, TRAF7, HMGCL,
RNF4, CARS2, AAK1, DOHH, PITPNA, CLTA, PPM1F, ADGRE5, ZNF358, REX1BD, BIRC5, SURF6, MAP1LC3B2, MANBA, STK11, CMTR1, TMEM120B, SUPT16H, RPS6KA4, NCLN, MRPL20, TPD52L2, R3HCC1, PSMD2, ZBTB17,
PPP1R26, BMS1, SLC4A2, NOL12, SETD1A, MAPRE1, BOD1, RNF145, CLUH, STK32C, PI4KB, BAG1, CSNK2A2, PLK2, PTK2, FOSL2, TCP1, TPI1, GUK1, VAPB, SUV39H1, CHTF18, BATF3, DECR2, CDR2L,
NSFL1C, ZPR1, CLCC1, TMED9, TALDO1, TEAD3, AAAS, FLNC, PRRC2A, HDAC6, NASP, COL12A1, DYNC1LI1, PIAS4, LGALS3BP, ELOB, OGG1, CNPPD1, SELENOK, METTL17, ZNHIT1, COTL1, CD151, ESPL1, UTP11,
CALM1, ZNF32, GATAD1, CCT7, SMUG1, EIF3L, AP4M1, SIN3A, NR2C2AP, TANGO2, SCO2, DVL2, EIF4G1, KDM5B, DEK, PELP1, CSRNP1, SPAG7, LBHD1, IGSF8, TRIP13, SMIM12, NECAP2, UPK3BL1, ARFIP2,
AHCYL1, UNC119B, ABCF3, CERS2, UFM1, EXOSC5, HNRNPDL, ZNF749, MLXIPL, NSMCE2, SZRD1, MRPL18, CIRBP, SNF8, MCTS1, SCAMP3, PSME3, TBC1D1, SNRPB, RANBP3, ILKAP, TXLNA, XRCC6, ADAR, CCDC32,
PIM3, CCDC28B, SNRPD2, TNNT2, SLC6A4, CHPF, NMT2, DHRS2, ITM2C, MT1X, CDC42EP4, EPHB2, DAGLB, ZNF207, AK2, TRIM27, NDUFAF2, YJU2, HDAC7, MDK, RRBP1, FBLN1, ECE1, DDOST, PEPD,
RBM14-RBM4, S100A2, EXTL3, TMEM205, POLE, RPS17, PUS1, SUGP2, POLR2J3, PABPC1, PLEKHO1, SOD2, PFN2, CENPN, TMSB4X, GDPD5, SMAD3, STUB1, PTPN1, ANKRD13D, CLDN4, BZW2, PSORS1C1, RHOT2, GPRIN1,
NIBAN2, FLOT2, PABPC4, RAD23B, P4HB, REXO4, PNPLA2, BLVRA, PROC, KAT8, ELP3, CDPF1, CTSC, ZCCHC17, HAX1, KPTN, CENPF, HSP90AA1, AEBP1, NACC1, WNT6, POM121, PLEK2, MFAP2, HIGD2A,
XRN2, TMEM120A, ARPC4-TTLL3, SURF4, IRAK1, PLXND1, AMDHD2, THOC5, KRT18, MRTFA, RPL30, RAD54L2, CCNG1, RAD54L, MEX3A, ISCA2, NOMO2, YIPF5, CDC34, SRRM5, UBXN11, ARF1, HDAC3, TUBB, SIGIRR,
ELP5, UXT, LRRC20, PPP4R1, FBXO44, TAF15, HSP90B1, MOSPD3, SLC12A7, TUBGCP2, EFNA1, EIF3E, AP1G2, MAPKAP1, VPS39, PARD3, RSAD1, JPT2, CISD1, SCAF1, KRT75, MRPS14, TCEAL4, FBXO17, CAPN10,
B9D1, ASMTL, ARPIN-AP3S2, RMND1, FAM229B, FXYD5, MAPK7, PIGS, ZNF593, LSM2, POLRMT, NMU, DDX24, COMMD4, HMBS, PSME2, FGFR1, ARSA, PRKAG1, ASB6, CSKMT, FEN1, CAMK2N2, PRPF6, CHTOP,
POP5, ATP5PB, QSOX1, HOOK2, SEPTIN11, PLXNA1, RGL2, CBX7, TTI1, ACOT1, RCC2, RXRB, SMARCC2, CDCA4, FRMD8, RPS12, MKI67, CDK1, CHD3, TAF8, GOSR2, AP2B1, ATXN7L3, KHDRBS1, LPCAT1,
HSP90AB1, CCL26, EIF4EBP1, LENG1, OGFOD3, APEX2, NRM, DIPK1B, TXNRD1, GLG1, RNASET2, CCHCR1, SF3A2, SLC2A8, CTNNA1, IGF1R, TSPYL2, KREMEN2, DHCR24, MANF, EGLN2, RPL19, SMTN, PPDPF, RHOB,
KRT8, ATP5PD, FAAP20, SRMS, PNPLA6, PSMD1, TEF, GCN1, TRIM25, ARL3, DHRS4, ZFYVE19, SLC25A29, SLC3A2, RPL34, LMF2, MCL1, RPS19BP1, AGBL5, CHMP2A, SEMA3B, SLC35F2, LHPP, CTIF, USP22,
MRPL46, COQ4, SFPQ, MSLN, DPP9, NPRL2, RANGAP1, MYADM, MELK, SREBF2, STK25, CAPNS1, ADGRG1, GSDMD, COXFA4, MRPS9, ETF1, HMG20B, ARRB2, ALDH7A1, GTSE1, MRPL16, SLC35A4, VCP, PJA1,
SFXN3, PMF1-BGLAP, PHAX, TADA3, ALG3, AP5Z1, SIPA1L1, FIS1, KPNA2, PDIA4, JOSD1, SFSWAP, KCTD14, EIF1AD, SMC1A, FOXJ2, ZBTB45, NPEPPS, CRELD1, SUCLG1, CBX2, TTLL12, CENPO, RPL3, DNAJB12,
PRMT7, EXOSC10, LY6E, CCDC97, MRPL10, SAC3D1, NOTCH2NLC, TMX2, RPL10A, STAT3, RTRAF, E2F4, PRPSAP1, EHD4, LUC7L, SF3A1, MRPL38, ACAA2, MPV17L2, AAMP, CNIH4, UQCRQ, CAVIN1, ITPKA, FKBP3,
LIN37, C15orf61, ITCH, FBXL18, ITPA, POLR3H, FTL, SMIM44, TRRAP, SNX5, MBLAC1, ODF2, DUSP28, PIEZO1, NCAPH, SART1, NDUFB10, ATP1A4, PACS2, SYNCRIP, DPM3, BRD9, NME4, PSMC5, THY1,
ZFYVE26, SYNJ2BP-COX16, INAFM1, BRICD5, FKBP1A, SCRIB, RUSC1, MSTO1, LMCD1, BLMH, PARP6, RPL11, COX19, TCFL5, MAPK8IP1, MIB2, PAQR4, MICALL2, TNPO1, IRS1, FANCA, MTA3, RGS19, VAC14, POMT2,
SCARB1, BCKDHA, CTDSP2, PPP2R1A, TJAP1, RCE1, MYL2, MRPS27, COMTD1, WWC1, RCOR3, STMN3, LSM14A, PSMD3, TRAPPC4, DNAJC5, TCTA, NOTCH2, PRDX1, MCM7, PRPF38A, AURKA, KNOP1, EPHB3, ANP32B,
NADK, WDR18, CAPN1, KDM1A, WDR82, VPS33A, AURKAIP1, VMA21, GCC1, MRPL48, WWC3, SNX8, PFDN5, PROCR, CANT1, MIIP, MCM3, PLBD2, SSR3, UPF1, MCM4, ACBD6, CACNB3, SRPX, SGSM3,
LFNG, IFT52, ABCB9, THAP4, KIF23, ZMYND19, SIVA1, YBX1, NLRP2B, WAC, ADIPOR2, UGDH, GLYCTK, ITPK1, SEPTIN2, ATG12, FAM193B, TRIM5, MFSD2B, RPL7A, AAMDC, LAMC1, TOMM40, ANKRD11, SIX5,
RP9, CALU, PLEC, PLD2, TRO, TPGS2, DOCK6, TUBA4A, REEP2, MAP4K2, METTL1, ZNRD2, RAB40C, RAB15, SUPT6H, STRADA, IMMT, NUP85, CRELD2, VKORC1L1, SRSF3, SLC35D2, ITSN1, EP400, ZYX,
FOLR2, FAM20C, CSAG3, B4GALT3, RHBDD3, PUF60, UBA1, STEAP3, TFDP1, COPS8, INO80E, FOXM1, HBP1, LRP3, RNF115, CTNNBL1, HRNR, HES6, DFFA, ZNF428, RBM6, TMEM177, RNF26, AMOTL1, PDPN,
CSTB, UBE2Z, PPT1, MID1IP1, VDAC3, STOML2, STN1, KPNB1, ABHD14A-ACY1, PLAT, PSMG3, TYK2, TBCC, ATIC, UBE2V1, LDLRAP1, P2RX4, NSMCE1, IFNAR1, FZD2, CC2D2A, P3H1, EPHA2, DCTD, FUS
